Organism: Homo sapiens
Source: Harmonizome dataset Carcinogenome Chemical Perturbation Carcinogenicity Signatures
Set type: small molecule perturbation
Association: gene-small molecule perturbation associations by differential expression of gene following small molecule perturbation
Measurement: gene expression by L1000 assay

Increased expression (30):
- CLPX (caseinolytic mitochondrial matrix peptidase chaperone subunit X)
- UBQLN2 (ubiquilin 2)
- NUDT9 (nudix hydrolase 9)
- MAP7 (microtubule associated protein 7)
- INTS3 (integrator complex subunit 3)
- ADRB2 (adrenoceptor beta 2)
- E2F2 (E2F transcription factor 2)
- ABCC5 (ATP binding cassette subfamily C member 5)
- INPP4B (inositol polyphosphate-4-phosphatase type II B)
- MLLT11 (MLLT11 transcription factor 7 cofactor)
- CASP2 (caspase 2)
- GPATCH8 (G-patch domain containing 8)
- SFTPB (surfactant protein B)
- SNAP25 (synaptosome associated protein 25)
- PRKCH (protein kinase C eta)
- PLS1 (plastin 1)
- UFM1 (ubiquitin fold modifier 1)
- IKZF1 (IKAROS family zinc finger 1)
- RRAGA (Ras related GTP binding A)
- C1RL (complement C1r subcomponent like)
- DNAJB2 (DnaJ heat shock protein family (Hsp40) member B2)
- TSPYL4 (TSPY like 4)
- DYNLT3 (dynein light chain Tctex-type 3)
- SHH (sonic hedgehog signaling molecule)
- BNIP2 (BCL2 interacting protein 2)
- TAPT1 (transmembrane anterior posterior transformation 1)
- ALDH6A1 (aldehyde dehydrogenase 6 family member A1)
- TRAPPC11 (trafficking protein particle complex subunit 11)
- TOMM6 (translocase of outer mitochondrial membrane 6)
- FCGR1A (Fc gamma receptor Ia)

Decreased expression (22):
TARBP1 ZNF586 OXA1L TUBB6 LDHD CHMP4B SLC7A5 ST6GALNAC2 IARS2 TLCD3A CCNB2 MTA1 SNX11 NCK1 ABCA7 CNDP2 CABIN1 PLK1 NSUN5 NFU1 ATP6V1D NGRN

Gene list: CRCGN014_HEPG2_3H:N23
UnTrt perturbation at 3 h in HEPG2 (Carcinogenome)
